Resistin-Like A-Dependent Antimicrobial Protection GSE108718 2
Mus musculus, Enrichr library RNAseq Automatic GEO Signatures Mouse

Study: GSE108718
Set type: genes differentially expressed between conditions of a GEO RNA-seq study

Up-regulated or higher (250):
2310057M21Rik, 2610042L04Rik, Abhd17b, Adgrb3, Adrm1b, AK157302, Ankzf1, Anxa11, Apoo-ps, Arglu1, Atosa, Atp6-ps, Atrip, Azgp1, Bcas2, Bmpr1b, Brcc3, Caps2, Carf, Cars1, Ccdc121, Ccnt2, Cecr2, Cep44, Cep85,
Chac2, Cimip2a, Cisd2, Clip4, Clk4, Cnbd2, Cop1, Cox20, Cox5b-ps, Cox7c-ps1, Cpne7, Csrp3, Ctf2, Ctxn3, Cwf19l2, Cxcr2, Cyren, Dctn3, Dennd1b, Dgke, Dohh, Dynlt1c, Emc1, Eny2, Fam162a,
Fbxl3, Fyttd1, G530012D18Rik, Gm10076, Gm10080, Gm10163, Gm10175, Gm10177, Gm10221, Gm10240, Gm10288, Gm10335, Gm10600, GM10800, Gm11189, Gm12191, Gm12481, Gm12854, Gm13167, Gm13370, Gm13423, Gm13722, Gm13777, Gm14494, Gm14845,
Gm15501, Gm2026, GM20390, Gm21596, Gm21972, Gm21988, Gm28906, Gm4149, Gm42420, Gm42522, Gm42927, Gm4332, Gm4366, GM43738, Gm44715, Gm45038, Gm45140, Gm5305, Gm6264, Gm6451, Gm6565, Gm6863, Gm7332, Gm7336, Gm7634,
Gm8186, Gm8797, Gm9385, Gm9794, Gm9797, Gm9843, Gtf2a2, Guf1, Hddc3, Higd1a, Hmga1b, Hmgcs2, Hnrnpdl, Hoxa9, Hsf2, Hypk, Ifrd1, Igip, Ip6k2, Leng9, Lmo7, Lrrfip2, Luc7l3, Map3k6, Marchf7,
Mcf2l, Mettl17, Mob2, Mob4, Mri1, Mrpl23-ps1, Mthfd2l, Mup14, Mup18, Myo1h, Myzap, Nkx6-2, Nudt13, Or1ab2, Pam16l, Pdk4, Phf20l1, Pick1, Pim3, Pin4-ps, Pkd2l2, Pkn3, Pnisr, Polr2f, Polr2l,
Pp2d1, Ppp1r2, Prickle3, Prl8a1, Prodh, Ptbp2, Rab11b-ps2, Rab24, Rabep2, Rabgef1, Rad9b, Ramac, Rbm25, Rbm26, Rbm48, Rc3h2, Rcc1l, Rccd1, Rdh16, Rdh5, Rgsl1, RP23-108H19.3, RP23-62O7.9, Rpgrip1, Rpl10-ps3,
Rpl10a-ps1, Rpl15-ps3, Rpl22-ps1, Rpl22l1, Rpl27-ps3, Rpl28-ps1, Rpl31-ps8, Rpl36, Rpl39-ps1, Rpl9-ps7, Rplp1rt, Rps12, Rps12-ps19, Rps13-ps1, Rps15a-ps6, Rps16-ps2, Rps19-ps6, Rps21, Rps25, Rps27a-ps2, Rps27a-ps3, Rps27l, Rps27rt, Rsph10b, Rsrp1,
Sbk2, Sbk3, Setd4, Sfswap, Sh2d7, Smarce1-ps1, Snx22, Spns2, Spopl, Spryd7, Srek1, Srsf11, Syn3, Synb, Tbx3, Thoc1, Tia1, Tmed5, Tmem63b, Tmsb10b, Tmsb15l, Tnik, Top1mt, Tpt1-ps3, Tpt1-ps5,
Tra2a, Trim7, Trip4, Trmt1, Trmu, Tspan8, Uba52rt, Ubald2, Ubxn11, Ulk4, Upf3b, Usp16, Utp11, Wdfy1, Ybx3, Yy2, Zcchc7, Zfand6, Zfp326, Zfp708, Zfp945, Zfp994, Znrf1, Zranb1, Zranb2

Down-regulated or lower (250):
A4gnt Aadacl4 Aadacl4fm2 Aadacl4fm5 Aass Abca6 Abca9 AC245272.1 Acox2 Adamtsl1 Adamtsl3 Aff2 Agmo Akap12 Angptl1 Angptl2 Antxr2 Anxa5 Aox4 Ap3s1-ps1 Apba1 Arsb AW551984 Awat1 Awat2
Bank1 BC002163 Bdh2 Bicc1 C1qtnf1 C1qtnf2 C1qtnf3 C1qtnf5 C1ra C1rb C1s1 C7 Ccl19-ps5 Ccl24 Ccr3 Cd274 Cdk14 Cdkn2c Cdon Cebpe Cela1 Cers5 Ces4a Chst12 Chst14
Col14a1 Colec12 Cplx2 Crygn Cygb Cyp1a1 Dact1 Dact3 Dcbld2 Dchs1 Ddr2 Dennd2a Disp1 Dpp4 Dpy19l1 Dse Dtx4 Ear6 Ecm2 Elmo1 Elovl5 Emilin2 Enpp3 Epb41l2 Epb41l3
F5 Fam171b Fap Fau Fbl-ps2 Fndc1 Fut2b Gapt Gask1a Gbgt1 Gbp2 Gfra1 Gfra2 Glb1 Glis2 Glt8d2 Gm10052 Gm10145 Gm10243 Gm10259 Gm12291 Gm12551 Gm13453 Gm13690 Gm13772
Gm14519 Gm15429 Gm15542 Gm26558 Gm3336 Gm35106 Gm4202 Gm4204 Gm43442 Gm4374 GM43796 Gm44511 Gm5148 Gm5537 Gm5931 Gm6421 Gm6750 Gm7206 Gm7862 Gm8624 Gm8741 Gm9761 Gm9830 Gpc3 Gria4
Gstt1 Gxylt2 H2ac5-ps H3f3c Hamp2 Hcn4 Hic1 Hsd11b1 Hycc1 Ighm Il16 Islr Islr2 Itga11 Itga4 Itih5 Itm2c Kbtbd11 Kdg4-ps1 Lama2 Lama4 LHFP Lilra6 Lmx1a Loxl4
Lpcat3 Lrrc17 Lrrn4cl Lsp1 Mamdc2 Med21 Mest Mfap5 Mmp25 Mpc1-ps Mrgprf Ms4a4d Mup8 Mxra7 Myadm Naalad2 Nat8f3 Nid2 Nkain4 Nphs1 Ntn1 Olfm1 Olfml1 Olfml2b Opcml
Pard3b Pcdh18 Pdgfrb Pdgfrl Pdxk Penk Pilra Pla2g2d Pla2r1 Plat Plin2 Podn Ppp1r2-ps4 Prkd3 Prss12 Pygb Rab3il1 Rab43 Rarres2 Rgl1 Rnase2b Rnf125 Rpl15 Rpl30-ps10 Rpl35a-ps2
Rpl35a-ps3 Rpl35a-ps4 Rpl35a-ps6 Rpl36a-ps1 Rpl36a-ps3 Rpl5 Rps2-ps10 Rps25-ps1 Rps27 Scara3 Scd3 Scrn1 Sec61g-ps2 Selenok-ps8 Septin6 Sfrp2 Sfrp4 Sgce Shox2 Siglech Slamf7 Slc2a13 Slit2 Srgap3 Srpx
Srpx2 Ssc5d Sulf1 Tac4 Tagap Taok3 Tbxa2r Tent5c Tlcd2 Tlr5 Tmeff2 TMEM28 Tmem86a Tnfsf12 Tnmd Tpsb2 Tpst1 Treml2 Uba52 Ubtd2 Vsir Wnt2 Xkr8 Zfp365 Zfpm2
